# HOXD4

Organism: Homo sapiens
Source: CM4AI KOLF21J CRISPRi Gene Perturbation Atlas, Harmonizome

Up-regulated genes (220):
ABCA13, ACOD1, AFG3L2, AKAP6, AKR1D1, AKR7L, AMPD1, ANTKMT, ARG1, ASCL5, B4GALNT4, BANF2, BEND2, BEST1, BFSP2, BIVM, BTNL9, C12orf71, C1QTNF1, CABP5, CARNS1, CBLIF, CCDC198, CCIN, CCL27,
CCN3, CD226, CD247, CD300LF, CD82, CD8B, CDCA8, CGA, CLDN34, CLEC4G, COQ4, CPB1, CTAGE9, CTNNA2, CTRC, CXCL13, CXCL16, CXorf49C, DAO, DDX4, DDX5, DMRTB1, DNAH7, DNAJC5B, DOHH,
DRD3, DYTN, EAF2, EBF2, EBLN1, ECRG4, EIF4E1B, EIF4EBP1, ELL2, EMC6, ENPP4, EOLA1, ERAS, EREG, ERMP1, ESM1, FAF2, FAM167B, FAM220A, FOXQ1, FYB1, GALR2, GBP2, GCNT3, GDF6,
GDF9, GFY, GMFG, GNAT2, GNAZ, GNG7, GOLGA7B, GOLGA8K, GPHN, GPR179, GPR68, GPRC6A, GRIK4, GUK1, HELQ, HES2, HKDC1, IBSP, IGF2R, IGFL3, IGSF11, IL12A, IL17REL, ILDR2, INAFM1,
INSL6, IP6K3, IRGM, ITGAM, KCNA3, KCNK15, KCNK2, KCNS1, KDM3A, KMO, KREMEN1, KRT80, LCP1, LGSN, LHX8, LIPJ, LKAAEAR1, LRRC24, LRRC32, LST1, LYVE1, MAB21L1, MAGEA6, MAGEC3, MATN4,
MEI1, MISP, MRC1, MRPS15, MS4A12, MSMO1, MTRF1L, MYOC, NKD2, NKX2-5, NLRP14, NMUR1, NPAP1, NPHP4, NRAP, NUP188, NWD1, OC90, OR10A2, OR1R1, OR4D2, OR9Q1, PAGE4, PAX4, PGR,
PLEKHG3, PMP2, POLR3A, POU4F1, PPDPFL, PPP1R3F, PRPF19, PRR19, PTTG2, RAMP3, REG4, ROPN1B, RPAP1, RPL10A, RPL7A, RPS7, RUFY4, SAG, SAMD11, SETD3, SF3B3, SIGLEC11, SLC2A2, SLC30A2, SLC39A5,
SLC5A7, SLC6A17, SLC6A3, SLC6A7, SLCO2B1, SNX1, SOSTDC1, SPAAR, SPDYE6, SPMIP11, SSX1, SYCE3, SYTL3, TACC2, TACR2, TAF13, TCIM, TCN1, TEX101, TEX36, TFAP4, TMEM132E, TMEM191C, TMEM217, TMEM255A,
TNFAIP1, TREML1, TRIM74, TRPC5OS, TRPV5, TSHZ1, TSPAN32, TTLL8, TTR, TUBG1, UBE2U, UTS2R, VPREB3, WNT2, ZBBX, ZNF132, ZNF302, ZNF525, ZNF669, ZNF679
